# ERI1

Organism: Homo sapiens
Source: Harmonizome dataset LINCS L1000 CMAP CRISPR Knockout Consensus Signatures
Set type: gene perturbation
Association: gene-gene associations by differential expression of gene A following perturbation of gene B
Measurement: gene expression by L1000 assay

exoribonuclease 1.  (NCBI Entrez Gene Database, 90459)

Increased expression (250):
DNAJA3 CXCL9 JCHAIN SSBP2 HBD MAP7 CHAC1 LDOC1 PRKAR2B IDO1 CD40 AKR1C3 CHI3L1 CXCL10 HSD17B2 CLC SPINK2 GPX3 CLU TGFB1 SERPINE2 CXCL11 CA2 TMEM158 ARNT2
VCAM1 LSM5 TM4SF1 NRGN DEPP1 CCL19 CEBPA PLK1 AURKB FST ID1 PGRMC2 PCK1 BEX4 GAL CXCL14 FRZB AKR1C1 CYB5A H1-10 INA NID2 IMPA2 NPY1R PLEKHM1
ARPC4 PDGFD APOB OLFM4 ELK3 SDF4 ORC1 CD36 HOXB2 LGALS2 ACTN4 LST1 NMU NUCB1 H2AX MANSC1 HACL2 GBP1 DGKZ FGL2 PF4 SH3BGRL SLC38A1 RTN1 NFE2
ALDOA ITGA8 GJA1 CPB1 ANPEP CIDEA NPTX2 GSTM3 MGAT4B CRIP2 AHSP PTK2B OGFOD3 HOPX AKR1B10 CSK KLK5 P3H2 PBX3 MLLT3 PHACTR2 SLC3A1 DNASE1L3 AKR7A3 ADAMDEC1
NTS FABP1 PLXNB2 TMEM165 VTCN1 H1-2 EIF5A TK1 GPAA1 AKR7A2 FGFR3 TUBA4A PLXND1 FGG RANGAP1 BEX3 MYBL1 KANK1 MAP3K5 EXT1 HHEX WDR7 RNF24 DPYSL3 MED16
SDC4 SKIC2 AKR1B1 HEBP2 SH3BGRL3 INTS1 PDGFC PYGB HDAC9 EPHB6 PXDN ZNF512B FAM13A RND3 LMNB2 CGA CP KIF18B BLVRB LAPTM4B PPP1R3C CTSD CDC34 DHCR7 GNG11
HYOU1 PDGFRA RBPMS SCAND1 PRKCSH KCNK5 PERP TXNDC9 CRYM ATP2A3 LY6E SCPEP1 PGAM1 RPS4Y1 MEST PLD3 TMSB15A SERPINI1 SCGB1D2 BIRC5 CHGA NOTCH1 MAN2A1 MYBL2 CDCA8
KAZN MINPP1 FAM162A HMGCS2 DHCR24 ESPL1 TENT4A PHLDA2 GTSE1 SLC29A1 MSN RAP1GAP2 CENPB MYL4 ADSL DAPK1 DACH1 NNMT ATP6V0A1 MAEA CLEC10A AZGP1 HTRA1 TNFRSF17 PLXNC1
NID1 MZB1 SLC20A1 EHBP1L1 TECR MFGE8 LIN28A PON3 ENG CBS TOR3A P4HB SST RALYL ANGPTL2 NDUFB8 THY1 IL7R SLC37A4 PPP1R1A PBXIP1 MMP2 LAMA5 LBR PLA2G2A
CTSV TROAP RMND5B MRPL12 CPVL CREBL2 AMH HLA-DQB2 FAM117A EHD2 DPM3 CRP HINT1 ACP3 OBSL1 RRAGA SELENOP LGALS4 TNS3 DEFA5 HLA-C ENTPD6 YIF1A SCARB1 RIPOR2

Decreased expression (250):
CXCL8, RNPS1, IFI27, ALDH1A3, CXCL1, RGCC, TCN1, NFATC3, GPM6B, CXCL2, AKAP12, CNTN1, SNAPC1, EIF5, FAIM, PTCH1, MYBPC1, SYT1, CAPN3, MGP, DKK1, HBEGF, POSTN, PLP1, CSRP3,
INHBA, HERPUD1, ANXA3, NIP7, YBX3, BCL2A1, ANXA1, ASCL1, GREB1, PODXL, TNFAIP3, METRN, COL5A2, SOBP, HOMER1, SPRR2B, PMP2, SPRR3, MSX1, LAMC2, KLF9, IQCK, CXCL5, GOLGA8A, ZDHHC11,
ANO1, EGR1, WIF1, ZMAT3, CFAP20, TREM1, FBXO11, PAN2, IRS2, ABCG2, KDM5A, ISLR, CXCL3, ACTA2, RARRES1, RCBTB2, ALDH1A2, CCT2, CARMIL1, ALOX5AP, IFIT1, PNMA2, PTHLH, ATP6V1D, MDM2,
IL1RN, IFI44L, DNAJC10, SERPINB2, ISG15, TMEM100, KRT13, PLCB1, NR2F2, AGTPBP1, KRT6A, CCNA2, TGFBR2, KCNJ15, SLC2A10, CCL18, PTPRZ1, EMP1, UBE2H, CD83, ABAT, SAT1, DLST, CCN2, C5AR1,
HEY1, HSP90AA1, SULF1, IFT88, S100A7, MYO1B, DNAJC7, OAS2, TP63, NR1D2, BRD2, EXOC5, DNAJB9, SLC16A1, RCAN1, HSPD1, ARAP2, SYT17, HSP90B1, EMP2, WSB2, DRC9, LPXN, ST3GAL6, ISG20,
CCDC88A, PDE4DIP, DUSP10, SLC2A3, CRK, BAG2, PENK, PRAME, FOXC1, CASP7, TMOD3, PTGES, LAMA2, OLR1, TTN, NFAT5, NAP1L1, CASP2, KLHL24, GASK1B, SPATS2L, SAV1, KRR1, USP18, DST,
NTRK2, STATH, WASHC4, PALLD, RAMP1, MAP1LC3B, MFAP5, PHACTR1, CAPRIN1, SFRP4, MT1X, PCSK5, SLC1A3, OXA1L, TPPP3, GLUL, FGF1, RHOB, GPRC5A, CASK, BCAT1, SPRR1B, ACKR3, CYP1A1, BAALC,
OPHN1, RAB23, RFC5, RBM48, SERPINA5, R3HDM2, ZCCHC14, MMP10, ASPN, SCGB1A1, ATXN1, C1S, COG7, PPM1H, MUC4, IL1A, AGPS, TNFSF10, ATF3, TCAF1, MAP9, TSPAN1, RAB11FIP1, LCP1, GABARAPL1,
CLEC5A, MARCO, SMAD5, RELB, PLAUR, BPIFA1, BBOF1, NRN1, FEM1C, AP2B1, NKX2-1, CD14, SAMD4A, ANOS1, SCEL, CALB1, BHLHE41, NMD3, RBPJ, FER, MED1, HMBOX1, TSPAN3, SLC6A1, S100A11,
CNOT4, PRSS21, GNA13, KLK6, KLF7, ZNF281, IVNS1ABP, ADAM12, S100B, THBS2, ZBTB1, CLIP1, CAV2, TUBB2A, GAPVD1, SPAG9, DCAF16, F8, ZNF277, ELOVL2, DAZAP2, MKNK2, AQP9, SSR3, AKAP13

Link: https://ncbi.nlm.nih.gov/gene/90459
